Organism: Homo sapiens
Source: CM4AI KOLF21J CRISPRi Gene Perturbation Atlas, Harmonizome

Up-regulated genes (293):
ADAM18, ADAT3, ADI1, ADK, AGBL1, AJM1, ALLC, AMN, ANGPTL8, ANK2, ANKRD33B, ANXA2R, APIP, APLN, APOL6, ARHGAP39, ARHGEF1, ARL8B, ASB12, ATP2A3, AVPR1A, BCAM, BHLHE40, BTN3A1, BTNL8,
C10orf67, C11orf87, C1QTNF8, C20orf204, C22orf31, C2CD4D, C8orf74, CA5A, CACUL1, CAMKMT, CBY2, CCDC27, CCDC87, CCL28, CDH10, CFB, CHRD, CHST5, CHST6, CLMP, CNGB1, CNTF, CNTN5, COL22A1, COLEC12,
COMMD3, CORO1C, CPB2, CRYGA, CRYGN, CTXND1, CXCL16, CYBA, DACH2, DAP3, DBF4B, DDX54, DDX60L, DHH, DLK1, DLX3, DNAAF19, DNAH8, DPRX, DTWD2, DUSP26, ECM1, EGR2, ERLN, FAM151A,
FAM177B, FATE1, FCGR2A, FGFR2, FGL1, FLYWCH2, FNDC9, FOXB1, FOXG1, FOXS1, GALNT9, GATA1, GBP3, GDF6, GFRA4, GJC2, GOLGA6L7, GOLGA8Q, GP1BB, GPR150, GPR20, GPR35, GPR87, GRID1, GTF2B,
H2BC14, H3-5, H3C12, H4C14, HDX, HEXA, HHIPL2, HLA-DPA1, HLA-DRB1, HNF1A, HNF4A, HRG, ICAM4, IDI2, IFITM10, IL31RA, IMPG2, IQCF1, IRF4, ITGB2, JCHAIN, KIF2B, KLB, KLF12, KLK6,
L3MBTL2, LAMA5, LAPTM5, LHFPL5, LMAN1, LMNTD1, LOC112694756, LOC124904411, LRRC15, LRRC41, LY86, LZTS1, MAGEB17, MAP2K7, MED9, MEIG1, MGP, MMP20, MMP28, MNX1, MSMP, MUC3A, MYL10, NCCRP1, NCMAP,
NDNF, NKX6-2, NMUR1, NOTCH2NLR, NPAS4, NPIPB15, NPIPB9, NPL, NT5C1B, NYAP2, OAZ3, OIT3, OLFML2B, OLIG1, OR14A2, OR2A1, OR2A7, OR52E5, OR56A4, OSGIN1, OSR2, PABPC1L2B, PARVG, PBX2, PCDHB10,
PCDHGA11, PCDHGA2, PCDHGC3, PCP2, PDZRN4, PGA5, PGLYRP1, PHGR1, PLA1A, PLVAP, PNMA8B, PON3, PPIAL4C, PRICKLE4, PRRX1, PSD2, PTGFR, PTH, PUM1, PYDC1, RAB41, RAB5A, RAB6A, RAET1E, REN,
RGPD3, RGPD5, RGS19, RGS7, RHOJ, RNF183, ROBO4, ROPN1L, SACS, SAMD8, SCIN, SCNN1G, SCRT2, SERPINA3, SHBG, SHC4, SHCBP1L, SHE, SIM2, SKOR2, SLC22A14, SLC25A2, SLC44A4, SLC46A2, SLC5A9,
SLC6A17, SNX1, SP140, SPAG17, SPATA2, SPATA7, SPHKAP, SPMIP10, SPMIP2, SPMIP8, STAP1, STRC, STYXL2, SULT4A1, SUN3, SYT15B, SYT5, TAS2R46, TBC1D32, TBC1D9B, TBX3, TDRD6, TEX35, TLR7, TMEM100,
TMF1, TMIGD2, TMPRSS11A, TMPRSS11F, TNFRSF11B, TPI1, TREX2, TRPM3, TRPM5, TSPAN1, TTBK1, TTBK2, TTC36, TTPA, UBALD2, UCN, UGT2B7, URAD, USP5, UTS2, UTS2R, VCAM1, VSIG10L2, WDFY4, WDR47,
WIPF2, ZC3H12D, ZCCHC18, ZFR2, ZNF322, ZNF333, ZNF441, ZNF492, ZNF529, ZNF530, ZNF556, ZNF667, ZNF689, ZNF799, ZNF831, ZNF843, ZPLD1, ZSCAN30

Silenced gene: TMEM184C
